Organism: Mus musculus
Source: Enrichr library Microbe Perturbations from GEO
Set type: genes differentially expressed after infection
Resource: http://www.ncbi.nlm.nih.gov/geo/

Up-regulated or higher (276):
AI747448, Trim40, Gbp3, Icam1, Rnu5g, Ifi44, Slc7a11, Ifi205, Csprs, Lap3, Srgn, Plek, Slc16a3, Ltf, Plaur, Ccl5, Asns, Gm2889, Cxcl5, Clec4d, Inf2, Ddah1, Ly6a, Gbp6, Igfbp5,
Clec7a, Reg3g, Calhm6, Areg, Cd300lf, Timp3, Tnfrsf1b, Ifi211, Cxcl10, Scimp, Reg3b, Pde11a, Nlrc5, Bcl2l15, Snord118, Slc51b, Upp1, Ttyh1, Vmn2r42, Ccl3, Xdh, Anxa8, Ccnd1, Egln3, LOC100038947,
Prss22, Ifng, H2-Q5, Apol6, Trem1, Slc5a9, Socs3, Tnfaip2, Ptk6, Ctsc, Plet1, Gm11545, Il1a, Gbp11, Acod1, Csf3r, Mfsd2a, Gpr141, Gvin4, Ms4a6b, Apobec3, Ly6i, Prss27, Trim15, Tnfaip3,
Aqp4, Duoxa2, Ifit3, Bst2, Usp18, Ido1, Ifitm1, Ak4, Ifnab, Tgtp1, Bdkrb1, C1rb, Fpr1, Mmp3, Batf2, Ifitm3, B3gnt5, Ifi213, Stom, Ccl7, Ubd, Pira2, Psmb8, Cxcl9, Cxcr2,
Gda, F10, Ms4a6c, Klra2, Cd74, Spats2l, Gm12185, Gbp4, Pla2g2a, Cep55, Slc13a1, Gbp5, AW112010, Iigp1b, Saa3, S100a9, Gvin2, BC023105, Neto2, Ccr5, Fcgr4, Irgm1, Slfn8, Gbp7, Tat,
Clec4e, Selp, Timp1, Sp100, BC094916, Rnf213, Ifi203, Lypd8l, Cxcl2, Srm, Samhd1, Gpx2, Dhrs9, Ereg, Il22, D17H6S56E-5, Mmp13, BC025446, Ccl11, Ly6f, Phf11d, Ifnl2, Prrg4, Apod, Sell,
Smpdl3b, Lrp8, Cd38, Wars1, Ccl2, Iigp1c, Ms4a6d, Ifi47, Hdc, Tnf, Ifit1, Slfn2, Stat2, Duox2, Rnf125, Serpina3f, Nampt, Slfn4, Psmb9, Gbp2b, Hcar2, Gm14137, Mif, Tnip3, Ube2l6,
Cxcl11, H2-Q6, Gk, AB124611, Mlkl, Il1rn, Akr1b8, Pla2g5, D730005E14Rik, Slc15a3, Lrg1, Gdap10, Phf11a, Chi3l1, Pfkfb3, Tc2n, Sting1, C3, Gm12250, Pfkp, S100a14, Bst1, Anxa1, Hk2, Gm4841,
Cd274, Trim30a, Hif1a, Mrgpra2a, Slfn1, B3galt5, Lcn2, AI607873, Parp14, Ripk2, S100a8, Lilrb4a, Gbp8, Irgm2, Nos2, Gbp2, Wfdc17, Art2a, Serpina3h, Fcgr1, Il4ra, Prb1c, Lpcat4, Psat1, Lgals2,
Lilrb4b, Tifa, Ifit2, Ripk3, Asf1b, Tap1, Fcer1g, Steap4, Il33, AY512931, Wfdc18, Gna14, H2-T24, Rrm2, Il18bp, Gbp9, Herc6, Oas2, Rnf19b, Zbp1, IL1F9, Slamf8, Ifitm6, Cybb, Apol10a,
Alpl, Tarm1, S100a11, Igsf6, S100a16, Stat1, Vmn2r129, Nrg1, Fut2, Grem1, Pirb, B3gnt7, Clec5a, Sidt1, Or6c8, Epha2, Oasl2, Serpina3n, Ly6c1, Il1b, Ifi209, Sirpd, Mmp10, Tgm2, Sbno2,
Ms4a4c

Down-regulated or lower (324):
Mettl26, Fyb2, Cabcoco1, Zfp974, Bkgd, Elapor1, 5330432E05Rik, Aadac, Aamdc, Abca8a, Abcb1a, Abcb6, Acaa1b, Acaa2, Acad12, Acer1, Acp6, Acsf2, Acsl3, Acsm3, Acss1, Actc1, Acvr1c, Adh1, Adh5,
Adra2a, Agmo, Akr1c19, Aldh1a7, Aldh6a1, Aldob, Alpi, Ang, Ang4, Ank, Ank3, Anxa13, Anxa9, Aoc1, Aqp1, Aqp11, Aqp8, Arhgap20, Arsk, Aspn, Atp2b4, Atxn1, B3gnt6, Bche, Bco2,
Bmp2, Bphl, Ca3, Cables1, Cachd1, Cat, Cav1, Cbr1, Cbr2, Cbr3, Cbr4, Cc2d2a, Ccdc66, Cd209f, Cd36, Cda, Cdkn2b, Cers4, Ces1d, Ces1e, Ces1f, Ces1g, Ces2a, Ces2b, Ces2c,
Cfd, Cftr, Chp2, Chrm2, Cidec, Cipc, Ckb, Clca1, Cldn8, Clec2e, Cmbl, Cmtm8, Cox7a1, Cpm, Cryl1, Cth, Ctns, Cubn, Cyp2c55, Cyp2d22, Cyp2d26, Cyp2e1, Cyp2w1, Cyp4b1, Cyp4f15,
Ddc, Dio1, Dnajb4, Dpep1, Dpt, Dpyd, Efna3, Ehhadh, Eno3, Enpp3, Enpp5, Entpd5, Entrep1, Exph5, Fabp2, Fabp4, Fah, Fahd1, Fcrl2, Fgfbp1, Fhdc1, Fmo1, Fmo5, Slc60a2-ps2, Gab1,
Gal3st2, Galc, Galm, Gas6, Gde1, Ggh, Gm1123, Gm11437, Gm14305, Gm15401, Ighv3-6, Gal3st2c, Gnal, Gnb5, Gpam, Gpt, Gpt2, Gsdmc4, Gstm1, Gstm2, Gstm3, Gstm4, Gstm6, Gstm7, Gstt1,
H1f0, H1f2, H2az2, Hao2, Hexd, Hhip, Hint3, Hmgcs2, Hpgd, Hsd17b13, Hsd3b2, Hsd3b3, Hunk, Hykk, Igsf10, Il15, Immp2l, Itih5, Kcnk5, Klhl24, Ipp, Lama2, Lpo, Lrp12, Lrrc26,
Lum, Ly6g6c, Mamdc2, Maob, Map2k6, Mapda, Mccc1, Mcoln1, Mep1a, Mertk, Tmt1a2, Tmt1a3, Mfap4, Mfap5, Mgll, Mical2, Miga1, Mkx, Mmp15, Mptx1, Myh11, Myl9, Nags, Nceh1, Nedd9,
Neu1, Nqo1, Nr1d1, Nrep, Nts, Nxpe5, Ogn, Otc, Pcca, Pck1, Pcmtd2, Pcp4, Pcp4l1, Pdcd4, Pde8b, Pdk2, Pdk4, Pdlim3, Pf4, Pla2g3, Plekha1, Pllp, Pln, Pls3, Pm20d1,
Pnpo, Por, Ppa2, Ppara, Ppargc1a, Ppil6, Prcp, Prkag2, Prlr, Prnp, Pxmp4, Rapgef4, Rarb, Rasgef1b, Reep6, Retn, Retnla, Retreg1, Retsat, Rhobtb3, Rida, Rmnd5a, Rnf152, Rnf32, Rorc,
Rundc3b, S100g, Scd1, Scgn, Scin, Sdc2, Sdr42e1, Selenbp1, Selenbp2, Selenop, Sesn1, Sfxn3, Sgk1, Sh3rf2, Shpk, Siae, Slc10a5, Slc16a9, Slc17a2, Slc17a4, Slc17a5, Slc20a1, Slc22a1, Slc22a4, Slc24a3,
Slc25a35, Slc27a2, Slc30a10, Slc34a2, Slc35e3, Slc37a2, Slc8a1, Slc9a3, Snrk, Snrpn, Sorbs2, Sparcl1, St3gal5, Stard5, Ston1, Sult1a1, Sult1c2, Sycn, Synm, Synpo2, Tbc1d24, Tcea3, Tcn2, Tex9, Tinag,
Tlr5, Tmem171, Tpm2, Tppp, Trp53inp1, Trpm6, Trpv6, Tsc22d3, Tsku, Tspan12, Tspan2, Tspan6, Tst, Ttr, Ugt2b35, Ugt2b36, Ugt2b5, Ugt8a, Unc5b, Vav3, Vstm5, Ypel3, Zfp667, Zfp931

Gene set: Salmonella enterica serovar Typhimurium_mouse_cecum_GDS4622_microbe:69
Study: GDS4622
